Set: 14d AMB
Species: Rattus norvegicus
Database: Enrichr library TG GATES 2020
Set type: genes differentially expressed in rat or human cells and tissues after a compound
Resource: https://toxico.nibiohn.go.jp/english/

Genes (51):
- Acsm2 (acyl-CoA synthetase medium-chain family member 2)
- Adh1c (alcohol dehydrogenase 1C (class I), gamma polypeptide)
- Adh7 (alcohol dehydrogenase 7 (class IV), mu or sigma polypeptide)
- Akr1d1 (aldo-keto reductase family 1, member D1)
- Alox15 (arachidonate 15-lipoxygenase)
- Anxa7 (annexin A7)
- Atrx (ATRX, chromatin remodeler)
- Aurkb (aurora kinase B)
- Birc5 (baculoviral IAP repeat-containing 5)
- Chn1 (chimerin 1)
- Col1a2 (collagen type I alpha 2 chain)
- Cyp26b1 (cytochrome P450, family 26, subfamily b, polypeptide 1)
- Dck (deoxycytidine kinase)
- Degs1 (delta(4)-desaturase, sphingolipid 1)
- Eif1a (eukaryotic translation initiation factor 1A)
- Enc1 (ectodermal-neural cortex 1)
- Epha2 (Eph receptor A2)
- Fnip2 (folliculin interacting protein 2)
- Gfra1 (GDNF family receptor alpha 1)
- Gpam (glycerol-3-phosphate acyltransferase, mitochondrial)
- Hsd11b2 (hydroxysteroid 11-beta dehydrogenase 2)
- Itsn2 (intersectin 2)
- Kif11 (kinesin family member 11)
- Lepr (leptin receptor)
- Lss (lanosterol synthase)
- Map4k4 (mitogen-activated protein kinase kinase kinase kinase 4)
- Mgam (maltase-glucoamylase)
- Mid1ip1 (MID1 interacting protein 1)
- Nfia (nuclear factor I/A)
- Pbk (PDZ binding kinase)
- Pilra (paired immunoglobin-like type 2 receptor alpha)
- Prf1 (perforin 1)
- Rexo4 (RNA exonuclease 4)
- Sephs1 (selenophosphate synthetase 1)
- Shcbp1 (SHC binding and spindle associated 1)
- Slc22a5 (solute carrier family 22 member 5)
- Slc25a15 (solute carrier family 25 member 15)
- Spc24 (SPC24 component of NDC80 kinetochore complex)
- Spc25 (SPC25 component of NDC80 kinetochore complex)
- Srek1ip1 (SREK1-interacting protein 1)
- Syf2 (SYF2 pre-mRNA-splicing factor)
- Tcf19 (transcription factor 19)
- Thnsl1 (threonine synthase-like 1)
- Tlk1 (tousled-like kinase 1)
- Top2a (DNA topoisomerase II alpha)
- Tpd52l1 (TPD52 like 1)
- Vcl (vinculin)
- Wwc1 (WW and C2 domain containing 1)
- Zdhhc2 (zDHHC palmitoyltransferase 2)
- Zfp317 (zinc finger protein 317)
- ZFP750
